Organism: Mus musculus
Source: Enrichr library RummaGEO DrugPerturbations 2025
Set type: genes differentially expressed after treatment with a drug or compound
Resource: https://rummageo.com/

Up-regulated or higher (507):
Ppara, Nr3c2, C2cd3, Arid5b, Appl2, Phf20, Osbpl3, Cldn12, Bnip3, Tomm40l, Ccdc57, Slc7a2, Txndc16, Mcoln1, Mast3, Tle3, Ireb2, Grpel2, Hps5, Mroh2a, Odf2l, Ddx46, Lrp6, Trpm7, Ccnt2,
Kdm7a, Gcfc2, Smurf2, Abcg5, Clk1, Aqp11, Dsg2, Hlf, Lgals4, Acot12, Mia3, Eif4b, Mme, Anpep, Sbf2, Pnpla1, Phldb2, Yeats2, Unc5c, Srsf11, Osbpl1a, Pdk2, Slf2, Abcg8, H2az2,
Cpeb3, Hs6st1, Tnpo1, Fzd4, Ube4b, Nucleolin, Slc12a7, Fam124a, Kiz, Fgfrl1, Tut4, Per3, Fbxo3, Hhipl1, Snx8, Kcnab2, Itch, Ubr2, Nr1d2, F13b, Klhl24, Prdm2, Rapgef6, Uvssa, Pcsk4,
Slc10a1, Tmem97, Cmtm8, Larp4b, Ush2a, ZNF597, Eif2ak1, Gfra1, Prex2, Nr1i3, Foxo3, Slc25a32, Zkscan7, Tmtc2, Rbm15, Fam76a, Irf2, Cask, Mier3, Rabgap1, Golim4, Dnajb6, Tmem131l, Klf13, Ncapd3,
Azin2, Gda, Coa6, Slc23a2, Tef, Il6ra, Sall1, Slc16a12, Nceh1, Rbbp6, Srrm2, Arl5b, Ric1, Klhl21, Bmp2k, Frmpd3, Dsc2, Washc4, Ccdc28a, Ube3a, Fbxo32, Ahcy, Zranb1, Sash1, Ist1,
Mylk, Whr1, Susd6, Dennd5b, Qtrt2, Fnip1, Jazf1, Cep63, Tpr, Or2d2, Zkscan17, Ubr5, Papss2, Gne, Setdb2, Pitpnm2, Ccdc50, Fam120a, Rev1, Pcmtd2, Tor1aip1, Kidins220, Eci2, Cnppd1, Akap13,
Cnot12, Mdm4, Hspa2, Proz, Slc38a3, Sun2, Zbtb44, Zeb1, A1cf, Ak4, Ankrd17, Ythdf3, Adarb1, Otud5, Map2k3, Slc46a3, Marveld1, Txnip, Erg28, Dmac2, Arb2a, Or4p4, Ttc39c, Narf, Fchsd2,
Per2, Tppp, Mbtd1, Zbtb20, Brwd3, Pdk1, Lrp4, Rc3h1, Rorc, Tnks, Dock5, Polr1a, Kif1b, Xpo6, Hectd4, Eeig1, Ep300, Mknk2, Nrp1, Trim41, Rb1cc1, Sos2, Srbd1, Nampt, Ubap2l,
Knstrn, Vipas39, Ell3, Ambra1, Zfp385b, Asah2, Naa60, Madd, Palmd, Clk4, Slc5a6, Ccpg1, Klhl11, Nherf1, Vps13a, Brip1, Chd7, Pnpla2, Flot2, Tmem87b, Ssh2, Aspa, Sord, Upf3b, Plce1,
B4galt5, Pcgf3, Ak2, Tulp4, Deptor, Cep120, Ldlrad4, Insr, Afmid, Ddx59, Mga, Mgam, Baz1b, Banp, Ncam2, Lmo7, KIAA0930, Cblb, Prpf38b, Dhdh, Trrap, Sptbn2, Tjp1, Ttc3, Trip12, Mysm1,
Epha1, Topors, Ganc, Snw1, Vps13b, Slf1, Slc16a7, Gns, Josd1, Inmt, Fnip2, Anapc5, Anxa11, Gtf2a2, Pcf11, Lingo4, Anxa7, N4bp2, Calcoco1, Zfp62, Pik3cb, Tlr5, Ccdc190, Ube2h, Rnf43,
Ppp3ca, Dclre1a, Cast, Gabpa, Por, Wipf3, Ca5a, CES3, Tmem106b, Mc3r, Yod1, Mgrn1, Card6, Rnf4, Ndel1, Mapre2, Trak2, Rnf111, Tnks2, Dhrs7, Gab1, Ercc6, Podn, Slc60a1, Diaph2,
Lin9, Etnk2, Arhgef9, Dync1h1, Wwp1, Dync2h1, Adh7, Atxn7, Per1, Bclaf1, Dcaf8, Cpsf4l, Tns3, Nptn, Lpcat3, Kxd1, Gys2, Hycc2, Chd2, Trak1, N4bp2l1, Hjurp, Tctn2, Pcyt1a, Or52h1,
Dbp, Ddx5, Tlcd1, Nrg4, Il15ra, Pkhd1, Slc2a5, Optn, Cpeb1, Nufip2, Dipk2a, Nipbl, P2ry1, Wee1, Tmem50a, Nln, Usp38, Impg2, Rab43, Npc1, Rbm47, Angptl4, Sh2b3, Dst, Angel2,
Ngef, Sorbs1, Brd10, Tmco4, Abcc2, Elac1, Klhl28, Ago3, Fam91a1, Nxt2, Zfp655, Rnf152, Pan3, Lpgat1, Zmat1, Homer2, Cpd, Atg2a, Syt1, Mia2, Tor1b, Birc6, Arhgef26, Stard5, Ccdc171, Tor1a,
Mtss1, Arhgap21, Fhip2a, Nmrk1, Bcl2l2, Brap, Tasor, Ppargc1a, Prex1, Sf3b1, Rhbdd2, Zscan26, Tmem184b, Rnf39, Ubr3, Ogt, Cdc40, Herpud1, Mrps9, Lpin2, Fam120b, Sumo1, Polr3a, Prnp, Scaper,
Aifm2, Fcho2, Slc20a1, Tk1, Mat2b, Cep85l, Maco1, Rhobtb1, Erbin, Fign, Ivns1abp, Masp2, Slc2a2, Mcm10, Akap8, Baiap2l1, Slc35b2, Mef2a, Usp28, Cobll1, Cped1, Mroh9, Klhl3, Asxl2, Coq10b,
Plpp3, Map2k6, Nhlrc2, Ptprd, Bfar, Smarcd2, Arnt, Trpm8, Dock9, Rnase13, Apc, Nfib, Stk35, Pank3, WASHC2C, Sec24a, Syt14, Themis, Chd9, Smarca2, Clmn, Lrba, Atxn3, Cpt1a, Rnf24,
Map3k13, Atp11b, Ciart, Lats1, Hoga1, Acsm5, Upp2, Gamt, Pla2g6, Ido2, Atp23, Marchf5, Rab3ip, Scaf11, Nr3c1, Wwtr1, Rnf19b, Cep70, Nfx1, Slc7a11, Prkaa2, Slc10a5, Snrk, Rhobtb3, Stim2,
Ankrd12, Hpcal4, Pcmtd1, Crebrf, Rab11fip2, Gpcpd1, Usp2, Gpr155, Nudt12, Rere, Mfsd2a, St3gal5, Rnf13, Unc79, Hykk, Prkacb, Slc38a4, Foxo1, Gmfb, Ankhd1, Flnb, Zcchc24, Fbxl3, Adhfe1, Mettl4,
Hectd1, Gpbp1l1, Ttll10, Rock1, Neb

Down-regulated or lower (726):
Tmem165, Nr2c2ap, Clock, Smo, Psmd7, Zfp598, Tmem200b, Pter, Pdcl3, Spryd3, Snx19, Myh7b, Mybbp1a, Cxxc5, Top1mt, Ppa1, Clic4, Gabre, Thoc5, Hyou1, Tmem214, Hsd3b7, Prelid3b, Bet1, Il4ra,
Gorasp2, Ube2f, Stx2, Mrps12, Slc39a6, Arcn1, Scrib, Usp14, Ppp1r11, Pak4, Mdp1, Kras, Adcy1, Usp39, Fndc4, H1f2, Pih1d2, Pla2g12b, Dhx29, Dynll1, Ints10, U2af1, Psmc4, Nfil3, Prmt7,
Vmo1, Shfl, Serp1, Slc1a4, Spcs2, Cnpy3, Trim2, Klhdc4, Abcf3, Wfs1, Dynll2, Gata4, Prpf19, Armc9, Ubxn4, Foxp4, Dbnl, Lzts2, Htra3, Dexi, Pdk4, Abhd8, Mad2l2, Slc25a15, Trappc9,
Crip2, Gldc, Commd7, Guca1a, Nubp2, Zmiz2, Reep4, Castor2, Tjp2, Hdlbp, Micall2, Plrg1, Ufm1, Dennd2b, Alg12, Npas2, Atp2b2, Eif3b, Sigmar1, Tuba8, Trabd, Larp1, Phf5a, Psmb3, Cars2,
Ptpn9, Slx9, Fn3krp, P3h1, Cnp, Insc, Mapkapk2, Tfcp2l1, Med24, Opa3, Llgl2, Surf4, Hexim1, Stip1, Dnajb11, Ik, Ackr3, Pygm, Nhsl1, Mrpl3, Proser2, Mars1, Nr2f6, Dtx4, Tubb2a,
Asap2, Nudt5, Tnfaip2, Clpx, Pacsin3, Baat, Eps8l2, Ppp1r14b, Helz2, Txlna, Gnat2, Rhod, Morf4l2, Taf6, Diaph1, Pid1, Psmd4, Rpl7l1, Kpna4, Tubb4b, Got1, Septin4, Prmt1, Dusp14, Ctnnb1,
Txndc9, Rbx1, Slc25a45, Pdlim1, Pelo, Gbf1, Tspan9, Sec61b, Tmed3, Nans, S1pr1, Ptcd2, Actl6a, Rtn4rl1, Gale, Fam20a, Zfp637, Fam131c, Ints3, Efnb1, Sco2, Fbxo22, Mydgf, Ankrd13a, Camk2g,
Nop16, Ccdc85c, Pnp, Eipr1, Dapk1, Rbbp4, Cdr2l, Mrnip, Plin5, Srprb, Bach2, Gmppa, Crtc3, Tfg, Spsb3, Nsf, Ap2a2, Psma2, Cdk2ap1, Nbeal2, Atg13, Git1, Scly, Pnkp, Pard6b,
Creld2, Neu3, Galt, Fpgs, Aarsd1, Kcnc3, Ddx49, Armc6, Zbtb7b, Nif3l1, Ehd1, Zfp185, Srm, Scaf1, Wnt4, Glul, Tbcb, Mrps22, Chpf, Myrf, Trp53i11, Faf1, Alkbh7, Cd164, Ppp1ca,
Nprl2, Tsr1, Nim1k, Mrpl22, Snu13, Coro1c, Slc35b1, Exo5, Mical2, Cacybp, Adamts4, Sdc1, Lnx2, Pgam1, Tsen15, Rapsn, Hmcn2, Poglut1, Map7, Ttyh2, Yars1, Tmprss2, Fam13b, Ggct, St3gal1,
Ppm1f, Wwc1, Srxn1, Vma22, Wars1, Psmc5, Smtnl2, Shb, Pdgfrb, Ublcp1, Smu1, Slc35c1, Nhlrc1, Crtc1, Kifc3, Nup37, Smyd5, Gosr2, Rad9a, Nkiras1, H6pd, Zdhhc16, Capn5, Sorbs2, Mink1,
Ostn, Ski, Psmd12, Unc119b, Plekhj1, C2cd5, Tbrg1, Gfer, Tuba1a, Leap2, Polr3k, Smarca4, Sec61a1, Hsp90ab1, Qrsl1, Stx4a, Zfp652, Ppard, Tdrd7, Nek6, Sybu, Tjp3, Smg5, Plppr1, Chic1,
Serpinh1, Srp14, Lrat, Apbb1, Uck1, Vapa, Lyset, Emg1, Fermt2, Uso1, Aasdhppt, Kpnb1, Vstm4, Hdhd3, Dot1l, Nsmf, Sars1, Thtpa, Eif3d, Gmps, Telo2, Cdk2ap2, Gga1, Mapkap1, Sec13,
Scfd1, Caprin1, Slc11a2, Pik3r3, Spop, Uxs1, Shc1, Lgals9, Itga5, Rabac1, Fignl2, Set, Mreg, Magt1, Actn4, Supt5, Plcb3, Bcor, Praf2, Eif3g, Hspb1, Wnt5a, Rpusd4, Lman2l, Arf4,
Stx5a, Mmp14, Pcbp1, Nelfb, Atf5, Tubb6, Ssna1, Chmp7, Stk40, Srp68, Hsp90aa1, Tars1, Eif4e, Mesd, Slc29a1, Chka, Klhdc8a, Snrpd1, Mlxipl, Cad, Nol7, Sphk2, Sec61g, Osbpl11, Spsb4,
Dpp9, Frmd8, Chd4, Lrrc14, Mcu, St6galnac6, Smco4, Psmc2, Snx11, Mbd3, Gfpt1, Pnkd, Gramd4, Pin1, Mtmr11, Trpc4ap, Pi4k2a, Smim14, Celsr1, Itpa, Bcl7c, Nckap5, Gpn1, Sgpl1, Hjv,
Six5, Mast2, Mthfr, Vdr, Ddc, Hdgfl2, Tmem102, Sart1, Ptpn11, Mal2, Ccdc25, Rai14, Sec24d, Ethe1, Mif4gd, Ampd2, Ahcyl2, Sdf2l1, Nup93, Net1, Rccd1, Pde9a, Cdcp1, Rbm42, Insig2,
Gtf2h3, Tgm2, Ubqln4, Atat1, Fkbp4, Rdh10, Mier2, Hnf4a, Ptges3, Calr, Blcap, Ca14, Bub3, Otulin, Ston2, Pnpla6, Ppp1r3c, Fcsk, Nedd4l, Crem, Atp2a2, Lgalsl, Cbs, Sumo3, Saraf,
Cdx4, Xpnpep1, Ykt6, Lmnb2, Mrpl45, Ing2, Vhl, Leprotl1, Tpm4, Mtmr4, N4bp3, Hspa13, Parp3, Hnrnpc, Srp9, Scfd2, Wrnip1, Nelfa, Api5, Cul2, Thoc6, Rfx4, Amigo1, Psmd11, Nploc4,
Tmem243, Myo1b, Fzd7, Clip2, Vps8, Pdia4, Ube2l3, Slc26a6, Tmem263, Prune1, Ecd, Lrfn3, Spns1, Med19, Ube2d2a, Cluh, Memo1, Vps37c, Gtf2f1, Snrpb, Baiap2, Tbcc, Leo1, Ppp2r5b, Nmt1,
Syvn1, Pdgfc, Preb, Fndc3b, Rfxank, Klhl25, Als2cl, Lgi3, Polr1e, Rps19bp1, Hdhd5, Dnmt3b, Tmem250, Sec22b, Irak2, Nol12, Cstf3, Arfgap3, Eftud2, Slc16a1, Dhrs11, Pip4k2b, Rmnd5b, Psme3, Tmem167,
Socs2, Ero1b, Zfpl1, Unc45a, Med8, Slc16a6, Gfod2, Tsen54, Fam184a, Cmtm6, Hsph1, Samd1, Hars1, Avpr1a, Tuba1c, Ube2g2, Ubfd1, Ajuba, Wrap73, Mapre1, Cog8, Farsb, Tfe3, Fgfr4, Sipa1l1,
Ngfr, Itpk1, Adamtsl3, Atxn1, Cgn, Kif13b, Nacc2, Asb13, Smagp, Sgsm2, Abce1, Mlec, Mllt1, Arhgap24, Nudt22, Pwp1, Ndrg1, Slc45a3, Ncs1, Gnpda1, Mrps27, Hspa5, Vps37b, Rab11fip4, Gfod1,
Zscan21, Dpysl2, Zfpm1, Tnpo2, Zfp706, Rars1, Sqstm1, Rnf10, Uggt1, Lasp1, Rbfox2, Eml3, Mrap, Dnajb2, E2f2, Lmna, Ints11, Ruvbl1, Lrrc59, Septin9, Stx18, Lrrc41, Mettl1, Ufl1, Slc25a35,
Trip6, Bmal1, Notch3, Cbx1, Manf, Slc30a10, Nrbp1, Atf6b, Litaf, Tssc4, Abtb2, Pnrc2, Rnf121, Hax1, Srsf3, G3bp1, Pdzd11, Kat8, Col5a3, Sec23b, Lad1, Vps37d, Gse1, Hp1bp3, Tubb4a,
Erln, B3gat3, Tpi1, Adrm1, Lrp5, Tesk1, Snx7, Tmed9, Rpp25l, Hexim2, Tspan33, Rad23b, Nme6, Irgq, Dapk3, Trmt6, Capn15, Arfip1, Tubg1, Rps6kl1, Ttc27, Nsfl1c, Coq8a, Zfp341, Maz,
Pip5k1c, Pdgfa, Smarcd1, Fbxo25, Tnk2, Cog6, Mocos, Zscan20, Nars1, Orai1, Ptpa, Cnbp, Card10, Cdc16, Ankrd33b, Cyp26a1, Gtf2ird1, Aars1, Cdo1, Itga6, Ipo13, Jpt2, Prpf31, Slc39a7, Cct3,
Nacc1, Gart, Pgp, Snx24, Agpat2, Szt2, Alyref, Irf3, Rrbp1, Arhgef19, Copg1, Rnf7, Hspa4, Rasl12, Sec11a, Fam222a, Ypel2, Hdac6, Rgl3, Lrsam1, Strip1, Hnrnpab, Septin7, Arhgef7, Arfgap2,
Trim27, Sgsm3, Stx1b, Creb3l1, Ahsa1, Dusp12, Ppp4c, Csnk1d, Ncald, Cib1, Tmie, Cldn1, Klc2, Traf3ip2, Rnf144b, Kmt5a, Csdc2, Inpp5b, Nt5m, Ears2, Gmppb, Cul1, Ubqln1, Ddx1, Rcc2,
Mpzl1

Gene list: GSE166317 3 V 0 J147 MOUSE
Study: GSE166317
